Organism: Rattus norvegicus
Source: Enrichr library DrugMatrix
Set type: genes differentially expressed in rat or human cells and tissues after a compound
Resource: https://ntp.niehs.nih.gov/drugmatrix/

Up-regulated or higher (302):
Aadac, Abcb11, Acaa2, Acad8, Acadl, Acox2, Acsl4, Acsm2, Adh1c, Auh, Agxt2, Akr1c14, Akr1c3, Alb, Ammecr1l, Apcs, Apoa1, Apoa2, Arl1, Arl8b, As3mt, Atp5mc2, Atp5mf, Atp5pb, Atp5po,
Atp6ap2, Atp6v1f, Avpr1a, Babam2, Bcap31, Bri3, C1h11orf58, C1qc, C2, C4bpb, C5h1orf210, C9, Ca3, Calm2, Cars1, Cd302, Cdc42, Cdc50a, Cdk9, Cdkn2c, Cept1, Cfi, Chmp5, Churc1, Cib1,
Cisd1, Cks1b, Clpx, Cmc1, Comt, Cops9, Cox14, Cp, Cpt1a, Crot, Cth, Ctsl, Cyp26b1, Cyp2a2, Cyp2c22, Cyp51, Cyp7a1, Dazap1, Decr1, Dhtkd1, Dmac1, Dnajc15, Dram2, Dsp, Dusp7,
Dynll1, Ebpl, Egfr, Eif2s1, Eif2s2, Emc2, Emc3, Enpep, Enpp2, F5, Fabp7, Fam98a, Fbxo9, Fkbp11, Fmo1, Fmo3, Fmo5, G3bp2, G6pc1, Gchfr, Gjb1, Gk, Glul, Glyatl2, Gnmt,
Gnpnat1, Golga7, Grpel1, Gsap, Gsta3, Gtf2h5, Guk1, Hacd2, Hacl1, Hadh, Hao2, Havcr1, Herpud1, Hmgn1, Hsd17b2, Hsd17b6, HSD3B, Hspe1, Idi1, Isca2, Itih3, Itpa, Ivns1abp, Klf9, Pnp,
Laptm4b, Lgals8, Lias, LOC120101643, Lrp1, Lrp11, Lsm5, Ltap1, Luc7l2, Map2k5, Mapk6, Marchf6, Mat1a, Mat2b, Mbl1, Mdh2, Mfsd2a, Micos10, Mpc1, Mpst, Mrpl28, Mrpl41, Mrps25, Mrps30, Mrps33,
Mrps7, Mtarc1, Mtarc2, Mtch2, Mtss1, Myadm, Ndufa5, Ndufb11, Ndufb8, Ndufs2, Nifk, Nipsnap1, Nme2, Npc2, Nqo1, Nr1h4, Nr1i2, Nsdhl, Nubp1, Nudt21, Nudt4, Orm1, Osbpl9, P4hb, Pacc1,
Palm2akap2, Pck1, Pdcd6ip, Pdia3, Pemt, Perp, Pfdn1, Pfdn5, Pgam1, Pgcka1, Phb2, Pigu, Pkp2, Plpbp, Pnpla2, Pnrc2, Polg2, Pon1, Pon2, Ppcs, Ppp2r1b, Psma4, Psma5, Psma6, Psmb10,
Psmb7, Psme1, Psmg1, Ptgr1, Pxmp4, Pyroxd2, Rbbp7, Rbis, Rbm25l1, Rbp1, Rcl1, Retreg1, RGD1561181, RGD1563521, RGD1564906, RGD1565157, Rheb, Rnase4, Rnd2, Rnf128, Rpl23, Rpl6, Rpp14, Rps10, Rps17,
Rps19, Rps20, Rps3a, Rps8, Sc5d, Sdcbp, Sdhd, Sec11a, Sec11c, Secisbp2l, Selenof, Selenow, Sephs2, Serpina10, Serpind1, Shfl, Slc10a1, Slc38a2, Slc38a3, Slc4a4, Smim14, Snrpel1, Snx3, Sod1, Sorbs2,
Spcs3, Srd5a1, Srsf11, Stard7, Stat3, Stt3b, Sub1, SULT1C1, Sult1e1, Sult2a1, Swi5, Tarbp2, Timm10, Timm23, Timm8a1, Tmed7, Tmed9, Tmem14c, Tmem256, Tmem50a, Tmem97, Tmem9b, Tnfrsf9, Tns1, Tram1,
Tspan12, Tuba1b, Tubb4b, Tusc3, Txn1, Txndc15, Ube2b, Ubl3, Ufsp2, Ugdh, Uqcc2, Uqcrc2, Uqcrh, Urah, Urod, Usp14, Usp18, Vdac3, Vmp1, Vps29, Wdr12, Wsb2, Xirp1, Xylb, Yipf5,
Zfand6, Zfx

Down-regulated or lower (298):
Abat, Abcc6, Abi1, Abtb2, Acaa1b, Acads, Acadvl, Acly, Acsl1, Acsl3, Acta2, Adh4, Adhfe1, Adipor2, Adora3, Agpat2, Ahcy, Ak2, Ak3, Akr1a1, Akr1d1, Aldh3a2, Aldh6a1, Amacr, Anapc11,
Ang, Anp32a, Aox1, Apoa5, Apoc1, Apoe, Arap1, Arhgef19, Asic3, Atf3, Atp5f1c, Atp5f1d, Atp5mc1, Atp5mc3, Azgp1, Baat, Bag3, Banf1, Bkgd, Bsg, Btf3, Btg2, C13h1orf115, C1qa, C3,
C9h2orf69, Calm3, Cavin3, Ccdc47, Cd1d1, Cd74, Cdo1, Cebpa, Cela1, Ces1c, Chst10, Cideb, Cisd3, Cmbl, Copb2, Cox5a, Cox7b, Cpb2, Cpn1, Creg1, Csrp1, Ctsc, Cxcl12, Cyb5a, Cybc1,
Cyp1a2, Cyp2c11, Cyp2c6, Cyp2e1, Cyp3a18, Cyp3a23-3a1, Cyp4f6, Dab2ip, Ddc, Depp1, Dgat2, Dnajc3, Dnpep, Dpagt1, Dusp2, Dynlt3, Eci3, Eef2, Ehhadh, Eif5, Ephx1, Esd, Etfb, F10, Fabp1,
Fads1, Fads2, Fahd2a, Fam120a, Fasn, Fbp1, Fbxw5, Fcna, Fgb, Fh, Fos, Foxa3, Ftcd, Fth1, G0s2, Gamt, Gbe1, Gc, Gcgr, Gck, Gclc, Gclm, Gda, Ghdc, Glod5,
Gls2, Grhpr, Gsta2, Gstm1, Gstt3, Gusb, Hal, Hibadh, Hmga2, Hp, Hpn, Hrg, Hsd17b10, Hsd3b7, Hspa5, Hspa8, Ibsp, Id2, Ier2, Igfbp3, Insig2, Ip6k1, Jun, Kank1, Katnbl1,
Kcna2, Kdelr1, Khk, Klf6, Lactb2, Lamp2, Lamtor1, Lcat, Ldha, Ldhal1, Lipc, Ltbp4, Macrod1, Manf, Mgat1, Mgat4b, Mgst1, Mif, Mpnd, Mrpl52, Mrps5, Msmo1, Msrb1, Mst1, Mtor,
Mvd, Mvk, Nap1l4, Napa, Ndufb7, Nfe2l2, Ninj1, Nit2, Nlgn2, Nptxr, Nr1h3, Nrep, Oaf, Os9, Osgin1, Otc, Pah, Parp16, Pdia4, Pecr, Pet100, Pgap6, Pgrmc1, Phlda3, Pigr,
Pklr, Plg, Plk2, Plpp3, Pmvk, Popdc2, Ppif, Ppp1r3c, Prdx1, Prkd3, Prodh2, Prph, Psmb3, Psmb4, Pts, Pttg1ip, Pxmp2, Rack1, Rarres2, Rbm8a, Retsat, RGD1309362, Rida, Rnf10, Rpl10,
Rpl10a, Rpl12, Rps15, Rps6, Rpsa, Rrp7a, RT1-Da, Samm50, Sdf2l1, Sdhb, Sec22b, Selenbp1, Selenop, Septin9, Serf2, Serp1, Serpina3c, Serpina3m, Serpina3n, Serping1, Serpini2, Sert1, Slc19a2, Slc25a10, Slc27a2,
Slc34a2, Slco2b1, Slpi, Smad5, Smpdl3a, Snw1, Sparc, Sptbn1, Srsf5, Stac3, Stard10, Stbd1, Steap3, Sumo3, Syvn1, Tacr1, Tagln2, Tfrc, Tgm2, Tln2, Tm4sf4, Tmbim6, Tmem150a, Tmem176a, Tmem205,
Tollip, Tpsb2, Tpt1, Tsc22d1, Tsku, Tst, Ttn, Ubqln1, Ugp2, UGT1A6, Ugt2b15, Upb1, Use1, Vdac2, Vegfa, Vkorc1, Vps51, Vrk3, Wdr83os, Wfdc2, Ybx1, Ypel3, Zfp36l1

Gene set: Sulfadoxine-12 mg/kg in Corn Oil-Rat-Liver-3d
